quipazine-7240
Homo sapiens, Harmonizome dataset CMAP Signatures of Differentially Expressed Genes for Small Molecules

Set type: small molecule perturbation
Association: gene-small molecule associations by differential expression of gene following small molecule perturbation
Measurement: gene expression by microarray

Increased expression (98):
- AFDN (afadin, adherens junction formation factor)
- AICDA (activation induced cytidine deaminase)
- AQP3 (aquaporin 3 (Gill blood group))
- AREG (amphiregulin)
- ARHGDIB (Rho GDP dissociation inhibitor beta)
- ARHGEF10 (Rho guanine nucleotide exchange factor 10)
- ARHGEF4 (Rho guanine nucleotide exchange factor 4)
- ARVCF (ARVCF delta catenin family member)
- ATP6V1D (ATPase H+ transporting V1 subunit D)
- ATP9B (ATPase phospholipid transporting 9B)
- B3GNT3 (UDP-GlcNAc:betaGal beta-1,3-N-acetylglucosaminyltransferase 3)
- BAG4 (BAG cochaperone 4)
- BAZ1B (bromodomain adjacent to zinc finger domain 1B)
- BCL11B (BCL11 transcription factor B)
- CA5BP1 (carbonic anhydrase 5B pseudogene 1)
- CALD1 (caldesmon 1)
- CAPN15 (calpain 15)
- CASP1 (caspase 1)
- CD70 (CD70 molecule)
- CENPO (centromere protein O)
- CHRNA10 (cholinergic receptor nicotinic alpha 10 subunit)
- CPD (carboxypeptidase D)
- DIO2 (iodothyronine deiodinase 2)
- DNMT3A (DNA methyltransferase 3 alpha)
- DOK4 (docking protein 4)
- DRD2 (dopamine receptor D2)
- ELOVL2 (ELOVL fatty acid elongase 2)
- EMID1 (EMI domain containing 1)
- ETV6 (ETS variant transcription factor 6)
- FAABTP (fatty acid amide binding transmembrane protein)
- FCF1 (FCF1 rRNA-processing protein)
- FLJ21369
- FRMPD1 (FERM and PDZ domain containing 1)
- FZD9 (frizzled class receptor 9)
- GABRA1 (gamma-aminobutyric acid type A receptor subunit alpha1)
- GIT1 (GIT ArfGAP 1)
- GPR68 (G protein-coupled receptor 68)
- GSTA1 (glutathione S-transferase alpha 1)
- H2AC16 (H2A clustered histone 16)
- HCG4 (HLA complex group 4)
- IFIT1 (interferon induced protein with tetratricopeptide repeats 1)
- IGHMBP2 (immunoglobulin mu DNA binding protein 2)
- IGL (immunoglobulin lambda locus)
- IL1A (interleukin 1 alpha)
- INHBE (inhibin subunit beta E)
- KCNF1 (potassium voltage-gated channel modifier subfamily F member 1)
- KDM8 (lysine demethylase 8 (putative))
- KHSRP (KH-type splicing regulatory protein)
- KLHL22 (kelch like family member 22)
- KMO (kynurenine 3-monooxygenase)
- KRT6B (keratin 6B)
- LLPH (LLP homolog, long-term synaptic facilitation factor)
- MERTK (MER proto-oncogene, tyrosine kinase)
- MXD4 (MAX dimerization protein 4)
- MYO7A (myosin VIIA)
- NCR2 (natural cytotoxicity triggering receptor 2)
- NF1 (neurofibromin 1)
- NFKBIB (NFKB inhibitor beta)
- OASL (2'-5'-oligoadenylate synthetase like)
- OR7E47P (olfactory receptor family 7 subfamily E member 47 pseudogene)
- OVOL1 (ovo like transcriptional repressor 1)
- PHC1 (polyhomeotic homolog 1)
- PHF20 (PHD finger protein 20)
- PHLDB1 (pleckstrin homology like domain family B member 1)
- PHTF2 (putative homeodomain transcription factor 2)
- PITX1 (paired like homeodomain 1)
- PLEKHS1 (pleckstrin homology domain containing S1)
- PPP1R15A (protein phosphatase 1 regulatory subunit 15A)
- PSMD9 (proteasome 26S subunit, non-ATPase 9)
- RAC2 (Rac family small GTPase 2)
- RLN1 (relaxin 1)
- SCARB2 (scavenger receptor class B member 2)
- SDC3 (syndecan 3)
- SEC24D (SEC24 homolog D, COPII component)
- SERHL2 (serine hydrolase like 2)
- SIGLEC7 (sialic acid binding Ig like lectin 7)
- SLC19A3 (solute carrier family 19 member 3)
- SLC23A2 (solute carrier family 23 member 2)
- SLC7A2 (solute carrier family 7 member 2)
- SNN (stannin)
- SPACA9 (sperm acrosome associated 9)
- ST14 (ST14 transmembrane serine protease matriptase)
- SYBU (syntabulin)
- TESC (tescalcin)
- THBD (thrombomodulin)
- TMEM63A (transmembrane protein 63A)
- TNFRSF25 (TNF receptor superfamily member 25)
- TRAF3IP3 (TRAF3 interacting protein 3)
- TSHR (thyroid stimulating hormone receptor)
- UBTD1 (ubiquitin domain containing 1)
- URB1 (URB1 ribosome biogenesis factor)
- VAMP2 (vesicle associated membrane protein 2)
- VNN2 (vanin 2)
- VPREB3 (V-set pre-B cell surrogate light chain 3)
- XYLB (xylulokinase)
- YY2 (YY2 transcription factor)
- ZKSCAN5 (zinc finger with KRAB and SCAN domains 5)
- ZNF696 (zinc finger protein 696)

Decreased expression (99):
LRRC8E, CEP72, RAB23, TOPORS, DYRK3, WDR62, TBX19, NUP62CL, CAMKMT, GPRASP1, RFNG, GLI3, DLEU2, RPRM, BRAF, SYCP2, VGF, KIAA0232, CTNNBIP1, BBS10, RASAL1, PCDHB3, IL4R, PLEKHO1, CASD1,
TEDC2, HMBOX1, WWC2, TOP6BL, REPS2, FAM30A, ZNF767P, CDR2L, LYRM9, PDE12, MICAL1, GTF3C5, EDEM2, VWA1, MXD3, SKA1, FANCC, RSPH14, PACS1, SCAI, FZD4, STBD1, SUZ12P1, MAP3K20, ZNF573,
ANKRD13C-DT, NDUFAF7, TGFBI, PECR, CHST11, ZNF8, KCNMB4, NFE2L3, ASB9, SIK1, TAFAZZIN, PCDHGB5, ZNF33B, OSMR, EDEM1, USP27X, ZNF552, DVL1, ZNF668, PLEKHA6, CYP26A1, SH2D4A, FBRS, MSL1, GABPA,
FAM131A, LRP3, CD302, VCPIP1, BPGM, CWF19L1, CEP97, PIK3C2B, ZBTB6, MBOAT2, NUBPL, DUSP2, ASPHD1, KLHL25, HS1BP3, TXLNG, CLDN15, ATAD3A, CNP, DNAJB2, FOXRED2, LOC257152, ZBTB39, GTF2A1
